Organism: Homo sapiens
Source: Harmonizome dataset Tahoe Therapeutics Tahoe 100M Perturbation Atlas
Set type: drug perturbation
Association: gene-drug perturbation associations by differential expression of gene following drug perturbation
Measurement: gene expression by RNA-seq

Increased expression (100):
AKAP12, BRAF, CCNL1, USP34, FNDC3B, ERO1A, GLS2, LRRFIP1, MACF1, SPAG9, SBF2, IGF2BP2, GBE1, SQSTM1, HSP90AB1, MEF2A, EGR1, ZCCHC7, WAC, PCBP2, FAM13A, SND1, KMT2E, NFAT5, COG5,
MT2A, ZNF638, GLG1, RBM39, P4HA1, PABPC1, ANKRD11, KMT2C, NUFIP2, FNIP1, DNAJC5, CARD16, DCBLD2, FTH1, ACTN4, NPM1, PDE8A, RPL37A, CSNK1A1, RBPJ, SERPINE1, AGAP1, AKAP9, ZFAND3, PTK2,
BACE2, JMJD1C, MAML2, BIRC6, RPS12, GPC6, CTNNA1, RPS3, TPR, EGFR, PRRC2C, MYH9, AFF4, DENND1A, RICTOR, AK1, DLG1, HOOK2, HMGA1, GARS1, IMMP2L, DSCAM, NAP1L1, TAS2R14, MAP4K4,
ASPH, ATP13A3, EEF2, UBE2E2, CNKSR3, B2M, NBAS, POLR2A, PNISR, RPLP1, NF1, LMO7, TBC1D22A, FLNB, RPS6, RPL35A, ARIH1, LDHA, DST, PTPRM, HNRNPC, LPP, ACTG1, SLC4A7, RNF213

Decreased expression (100):
- HSPA5 (heat shock protein family A (Hsp70) member 5)
- FN1 (fibronectin 1)
- CXCL8 (C-X-C motif chemokine ligand 8)
- PEG10 (paternally expressed 10)
- FTL (ferritin light chain)
- GAPDH (glyceraldehyde-3-phosphate dehydrogenase)
- CADM2 (cell adhesion molecule 2)
- GOLGB1 (golgin B1)
- ZNF608 (zinc finger protein 608)
- VIM (vimentin)
- EIF1 (eukaryotic translation initiation factor 1)
- NALF1 (NALCN channel auxiliary factor 1)
- TXNRD1 (thioredoxin reductase 1)
- PDE10A (phosphodiesterase 10A)
- HMGA2 (high mobility group AT-hook 2)
- EXT1 (exostosin glycosyltransferase 1)
- CCNI (cyclin I)
- HSP90AA1 (heat shock protein 90 alpha family class A member 1)
- KTN1 (kinectin 1)
- ARRDC3 (arrestin domain containing 3)
- CANX (calnexin)
- PTMA (prothymosin alpha)
- MYCBP2 (MYC binding protein 2)
- NAV2 (neuron navigator 2)
- FNDC3A (fibronectin type III domain containing 3A)
- S100A10 (S100 calcium binding protein A10)
- RORA (RAR related orphan receptor A)
- TRIO (trio Rho guanine nucleotide exchange factor)
- NDRG1 (N-myc downstream regulated 1)
- SCD (stearoyl-CoA desaturase)
- MED13 (mediator complex subunit 13)
- IGF2 (insulin like growth factor 2)
- UBR5 (ubiquitin protein ligase E3 component n-recognin 5)
- ZBTB20 (zinc finger and BTB domain containing 20)
- ARFGEF2 (ARF guanine nucleotide exchange factor 2)
- TMSB10 (thymosin beta 10)
- ANXA2 (annexin A2)
- PLOD2 (procollagen-lysine,2-oxoglutarate 5-dioxygenase 2)
- RPL37 (ribosomal protein L37)
- TNKS (tankyrase)
- TPT1 (tumor protein, translationally-controlled 1)
- TPM4 (tropomyosin 4)
- IGFBP3 (insulin like growth factor binding protein 3)
- CNOT2 (CCR4-NOT transcription complex subunit 2)
- ATP11A (ATPase phospholipid transporting 11A)
- VCL (vinculin)
- GOLGA4 (golgin A4)
- ARHGEF12 (Rho guanine nucleotide exchange factor 12)
- NCOR1 (nuclear receptor corepressor 1)
- NAMPT (nicotinamide phosphoribosyltransferase)
- RPL19 (ribosomal protein L19)
- STC1 (stanniocalcin 1)
- RABGAP1L (RAB GTPase activating protein 1 like)
- GNB1 (G protein subunit beta 1)
- INTS6 (integrator complex subunit 6)
- HDLBP (high density lipoprotein binding protein)
- EFNA5 (ephrin A5)
- ZSWIM6 (zinc finger SWIM-type containing 6)
- PRKCA (protein kinase C alpha)
- ERRFI1 (ERBB receptor feedback inhibitor 1)
- SETD5 (SET domain containing 5)
- GMDS (GDP-mannose 4,6-dehydratase)
- RAB2A (RAB2A, member RAS oncogene family)
- ADAMTS6 (ADAM metallopeptidase with thrombospondin type 1 motif 6)
- ARID4B (AT-rich interaction domain 4B)
- RPL30 (ribosomal protein L30)
- MYO1E (myosin IE)
- PDE4D (phosphodiesterase 4D)
- SPTBN1 (spectrin beta, non-erythrocytic 1)
- ARHGAP29 (Rho GTPase activating protein 29)
- LRBA (LPS responsive beige-like anchor protein)
- NKD1 (NKD inhibitor of Wnt signaling pathway 1)
- HSP90B1 (heat shock protein 90 beta family member 1)
- HNRNPA2B1 (heterogeneous nuclear ribonucleoprotein A2/B1)
- HERC4 (HECT and RLD domain containing E3 ubiquitin protein ligase 4)
- MMAB (metabolism of cobalamin associated B)
- SLC38A2 (solute carrier family 38 member 2)
- ATXN1 (ataxin 1)
- ERC1 (ELKS/RAB6-interacting/CAST family member 1)
- ROBO2 (roundabout guidance receptor 2)
- CD44 (CD44 molecule (IN blood group))
- HILPDA (hypoxia inducible lipid droplet associated)
- ENO1 (enolase 1)
- RPL11 (ribosomal protein L11)
- ATF6 (activating transcription factor 6)
- RPS8 (ribosomal protein S8)
- YWHAE (tyrosine 3-monooxygenase/tryptophan 5-monooxygenase activation protein epsilon)
- ANKRD12 (ankyrin repeat domain 12)
- RPLP0 (ribosomal protein lateral stalk subunit P0)
- OGA (O-GlcNAcase)
- BBX (BBX high mobility group box domain containing)
- PGK1 (phosphoglycerate kinase 1)
- CDCP1 (CUB domain containing protein 1)
- SEMA3A (semaphorin 3A)
- TRIP12 (thyroid hormone receptor interactor 12)
- ITGB1 (integrin subunit beta 1)
- ANKRD17 (ankyrin repeat domain 17)
- RPL23 (ribosomal protein L23)
- TOP2A (DNA topoisomerase II alpha)
- NIPBL (NIPBL cohesin loading factor)

Gene list: Acetazolamide_NCI-H596
Acetazolamide perturbation in NCI-H596 cell line (Tahoe Therapeutics)
